MCF7 FLLL32 10NM 24H
Homo sapiens, Enrichr library Sciplex Drug Perturbation Signatures 2025

Set type: genes differentially expressed after treatment with a drug or compound
Resource: https://jaspar.elixir.no/

Up-regulated or higher (500):
AAK1, ABAT, ABCC1, ACAD10, ACSS3, ACTN4, ACTR3, ADNP, AGO2, AHCYL2, AHNAK, AK1, AK3, ANKAR, ANKS1B, ANLN, ANP32B, ANXA3, ANXA4, AP4S1, APBB2, APOD, APRT, ARB2A, ARHGAP11B,
ARHGDIA, ARHGEF3, ARID1A, ARL15, ARPC4-TTLL3, ASAP1, ASS1, ASTN2, ATF7IP, ATP5MC3, ATP5MJ, ATP6V0D1, ATP9B, ATXN1, AUTS2, BAZ1A, BCL2, BICD1, BIRC6, BMP7, BMPR2, BPTF, BRCA1, BRIP1, BSG,
BUD23, CADM1, CALM2, CAMK1D, CARM1, CBFA2T2, CCNY, CCSER1, CCT4, CDC73, CDK17, CELSR1, CENPK, CENPP, CEP128, CEP78, CERCAM, CERS4, CERS6, CFAP44, CHCHD10, CHCHD3, CHMP1A, CIZ1, CLDN3,
CLPTM1, CLSTN1, CNOT10, COL4A5, COP1, COPB1, CORO1C, COX5B, COX8A, CSNK2A2, CSTPP1, CTBP2, CTNNA1, CTNND2, CTSD, CUL3, CUX1, CYRIB, DCTN1, DDX50, DENND1A, DEPDC5, DERL1, DHRS7B, DIAPH2,
DNASE2, DNM1, DOCK4, DOCK5, DSTN, DTNB, DYM, DYNLL2, ECE1, EEF1A2, EFL1, EGR3, EIF2B2, EIF3B, EMB, EMCN, ENO1, ENOSF1, ENSA, EPPK1, ESYT2, EZH2, FAF2, FAM120A, FAM133B,
FAM168A, FAM234A, FANCA, FBXL17, FBXO31, FCHSD2, FLNA, FLNB, FLOT1, FNBP4, FOXK2, FOXO1, FOXP1, FUS, FUT8, G3BP1, GAPDH, GATAD2A, GATAD2B, GCH1, GDI2, GNB1, GOLGA8B, GOLGB1, GPATCH2L,
GPD2, GRINA, GSE1, GSTCD, GSTK1, GTF2F2, GULP1, H1-10, HDGFL3, HELZ, HERC4, HLA-E, HM13, HNRNPD, HNRNPF, HS6ST3, HSPD1, IDE, IER2, IFI27, IFI6, IMMP2L, INPP4B, INSR, INTS2,
INTS4, IQCB1, IQGAP1, ISG15, ITCH, ITFG2, ITGB4, IVD, JMJD1C, JOSD2, JPT1, KANK2, KDM5B, KDM7A, KIAA0232, KIF14, KIF22, KIF23, KLHL27, KMT2C, KPNA6, KRT18, KRT19, KRT8, KRTAP11-1,
KSR2, LCMT1, LDLR, LGALS3BP, LITAF, LLGL2, LOC102724023, LOC112694756, LPP, LRBA, LRP1B, LRP5, LRRC1, LSR, LTBP1, MACC1, MACROD1, MAP3K20, MAP3K3, MAPK14, MAPK3, MARK3, MARVELD2, MAU2, MAZ,
MCC, MDM2, MED14, MED15, MEF2A, METTL15, METTL2A, MGME1, MIA2, MIDEAS, MIER1, MLLT3, MLPH, MNAT1, MORC3, MORF4L1, MPDU1, MRPL30, MRRF, MRTO4, MTBP, MTDH, MTG2, MYH9, MYL12B,
MYO19, MYO5C, N4BP3, NACC2, NALF1, NDUFAF6, NDUFV1, NECTIN2, NEK7, NF1, NFATC2, NFATC3, NOP58, NPAS3, NR4A3, NRCAM, NRP1, NSD1, NSD2, NTN1, NUDCD3, NUFIP2, NUP160, NUP210, OAS3,
OAZ1, OCIAD1, ODF2, OPHN1, OXNAD1, OXR1, P4HB, PAICS, PARK7, PARP4, PAWR, PCED1B, PDAP1, PDLIM5, PEAK1, PHF12, PHPT1, PHTF2, PHYKPL, PITPNA, PKP4, PLEC, PNKP, POLA2, POLE,
POLR2L, PPP1R21, PPP6R2, PRAG1, PRELID1, PREX1, PRIM2, PRKAR1B, PRKCE, PRKCZ, PRKD2, PROC, PSMB5, PTPN1, PTPN3, PTPRG, PTPRK, PUM1, RAD54L2, RALGAPA1, RAN, RANBP17, RASAL2, RB1, RBBP7,
RBL1, RBM3, RBM33, RBM47, RECQL5, REV1, RGS3, RGS6, RHOD, RHPN2, RIGI, RILPL1, RNF10, RNF168, RNF213, RNF216, RORA, RPL10A, RPL13A, RPL15, RPL18, RPL19, RPL23A, RPL37A, RPL7A,
RPLP1, RPLP2, RPN2, RPS17, RPS21, RPS27, RPS29, RPS3, RPS5, RPS7, RPSA, RREB1, RSF1, RSU1, RTN3, RTN4, SAMHD1, SBF2, SCAF11, SCAI, SCFD2, SDC4, SDK1, SEC62, SELENOS,
SENP5, SETD3, SF3B2, SF3B3, SFI1, SH3D19, SH3GLB2, SHANK2, SIPA1L3, SKA3, SLC25A13, SLC25A21, SLC27A2, SLC38A10, SLC5A6, SLC6A4, SLC9A1, SMAD3, SMURF1, SNW1, SOS1, SRFBP1, SRGAP1, SRGAP2, SRPK2,
SSBP3, SSH2, STIP1, STRN, STYXL1, SUGP2, SUMF1, SUSD6, SYTL2, TACC1, TAF1, TAF15, TARS2, TASP1, TBC1D15, TBC1D5, TBCE, TBK1, TBL1XR1, TCF25, TENT2, TFF1, TFF3, TGOLN2, THEM4,
TIMP1, TJP1, TLK2, TMED2, TMEM141, TMEM150C, TMEM168, TMEM223, TNPO1, TNPO2, TNRC18, TNRC6A, TOM1L2, TOPBP1, TP53, TPI1, TPK1, TPM4, TPX2, TRAPPC6B, TRIM25, TRIM27, TRIM37, TRIM56, TRIOBP,
TSC22D1, TSTD1, TTF2, TUBB4B, TUBB8, TUBD1, TUBGCP3, TXNRD1, UBE2E2, UBE2H, UBL4A, UBR3, UBR4, UGDH, USP34, USP36, VAPA, VAPB, VAV2, VCL, VIRMA, VMP1, VPS13A, VPS72, WASHC4,
WDFY3, WDR4, WDR44, WSB1, WWC3, WWOX, XPO6, XPR1, XRCC5, XRCC6, XRN2, YIPF2, YWHAG, ZBTB11, ZCCHC7, ZFAND3, ZMYND8, ZNF106, ZNF117, ZNF251, ZNF280C, ZNF331, ZNF43, ZNF609, ZNFX1

Down-regulated or lower (498):
SLC35E2B, IDH2, CCDC148, PSEN1, RPS8, RMND1, GMEB1, ZNF236, ZC3H14, ULK2, ARHGAP35, GNGT1, ADAMTS19, RNGTT, MBTPS1, AK7, OGDH, LATS1, RPRD2, CORO7-PAM16, MED13, PPP4R1, RBMS1, DIDO1, CCT3,
RAB11FIP3, POGZ, GNA14, AGR2, PARP1, SAR1A, NIPAL2, UBL3, SNX24, SSR2, CBX5, SENP6, PPP4R3A, RPL3, APPBP2, SLC6A6, RBM41, ERC1, CACNA1D, KTN1, DNPEP, ERBB3, PSME1, ERC2, THOC7,
GFRA1, SNX14, USP9X, KANSL1, REPS1, PPP3CC, ZSWIM5, MORF4L2, GNAS, ASH1L, EPHA7, SYT10, RGS12, CCND1, FASN, RABGAP1, PIK3C2A, MYO10, ATP5PD, MAGT1, TRIP11, GLRA3, SLC44A2, ACTG1, TACSTD2,
MAML3, BCAS3, TBCA, PKN2, CLTC, RNF115, PBX3, PSMD6, TOB2, EIF2AK1, ELOF1, ARL3, EID1, MAP4, GAB2, STT3A, KRT80, PLEKHA5, PTPRS, CDV3, SCUBE2, UBE2R2, PPP1R12B, INVS, RPL27A,
MAN2A1, DICER1, MGA, MOB1A, BRD4, TMEM131, THOC2, GREB1, MLEC, GATAD1, PCLO, CPT1A, RSBN1L, PIAS1, TRPS1, SERINC1, ADCY1, TASOR, NEMF, GALNT1, DLG5, AOPEP, XBP1, LNPEP, HUWE1,
IFNAR1, SETD2, TASOR2, HSPA5, CENPF, EXOC6B, CKAP4, SLTM, LMBR1, SIPA1L1, PBX1, PCBP3, TMEM33, NMD3, ICA1, RPL8, SYAP1, ARHGAP24, CEBPZ, ABHD2, TINCR, MYO16, THSD4, GOLGA4, SACK1B,
INO80D, ETFA, NOTCH2, TET2, TRIP12, NT5C3A, NHSL1, USP32, HIVEP3, EEF1A1, SLC25A29, RPL9, TMOD3, TPD52L1, ST8SIA6, ASCC3, PPP2R5E, STAU2, SPTAN1, THRB, SORT1, B4GALT1, PRKAR1A, RPN1, MGST1,
MAPKAP1, NDUFS1, RAB2A, MPHOSPH8, KPNB1, CCAR1, TAOK1, CAPZB, CCNL2, WBP1L, ADIPOR2, MGAT5, PAPOLA, LRRFIP2, HMGCR, ZMYND11, AMZ1, NRG3, UPF3B, BICRAL, ARHGEF12, HIPK1, CDK7, DHX30, ELK4,
CDC42SE2, FER, SPATS2, SEZ6L2, SLC38A2, COG7, TC2N, CTTNBP2NL, ATXN7L1, IGFBP5, TPBG, MYO5B, TPT1, MBNL1, CDC50A, PRRC2C, PLEKHA8, ANKRD11, PHAX, PPP6R3, SRRM2, RTN4RL1, TMEM164, JARID2, CD24,
GLG1, MCCC2, NXNL2, DNMBP, RRP36, AMFR, UBC, CHD8, GMPS, MCM3AP, TOGARAM1, PLCB4, DDX6, UNKL, DDI2, ATP8B1, UGCG, UBE2D2, BICDL1, GPBP1L1, CAND1, SPPL2A, ARRB1, TOP6BL, NAA25,
FBXO11, SVIL, ATP8A2, ZNRF1, MACROD2, DCPH1, MED13L, FRYL, PRRC2B, JAK1, ZNF148, NCKAP5, USP8, PFN1, ABHD12, REV3L, RAD17, XPOT, GPC6, ATMIN, RB1CC1, RPS16, BFAR, FHIP1A, EPHA6,
TMTC2, DDX27, AFF4, AKAP11, DMXL2, AP1G1, NMNAT1, CA12, EPRS1, SENP2, CPNE3, INTS6, ERCC4, SUMO2, PABPC1, DSPP, SPOP, APP, LDLRAD4, ACTN1, PTMA, GPATCH2, PLXDC2, RPS6, LAPTM4B,
PRPF40B, ZNF611, WNK1, STX8, NPEPPS, KAT6A, ST6GALNAC2, BTBD7, BRMS1L, DYNC1H1, GPATCH8, ARMH4, FAM204A, ABHD3, SMG6, CEP350, ITPR2, KIAA1958, CREBBP, PPP4R2, UVRAG, VSIG10, HDGF, NRIP1, MARCHF6,
ARFGEF1, CDC42BPA, GATA3, HECTD4, PITPNC1, GLCCI1, MUSK, DECR1, UBR5, RALGPS2, NPDC1, DDX52, RPS4X, CAB39, FNIP1, CACNG4, ATAD2, EIF3A, EPS15L1, IGFBP4, RBM25, RPL38, SCAMP3, KPNA1, PIK3R1,
PTTG1IP, ECT2, PRICKLE2, UIMC1, MCCC1, NIPBL, RPS6KB1, TBC1D9B, LRPAP1, FGD4, NUDC, TNRC6B, ARCN1, PRKDC, HMGN1, CMTM6, HACD2, ZNF91, EIF2S1, KIF5B, SCD, ARHGEF28, RABGAP1L, HNRNPUL1, RPL14,
YBX3, STMN1, PSPC1, ZC3H18, SLC38A1, SLC39A6, CALCR, OSBPL8, ARMH3, STK38, RAMP3, TTC6, H2BC5, FKBP8, KRCC1, ADAR, SLC25A24, SPTSSB, PRXL2A, LYPD6B, GALNT10, METTL6, RAB1A, ERBB4, ALMS1,
SECISBP2, SYNGR2, ALCAM, CCNI, NR2F2, STC2, PACS1, MYO6, YY1, ACSL3, CD59, ATIC, BRI3BP, ESYT1, LMX1B, SEMA3C, SPG11, VKORC1L1, RHOA, SCRN1, CREB1, SEC11A, HEATR6, SET, TNPO3,
SLC24A3, BCAS4, DNAJC1, CAMK2D, EIF4G1, SLC6A14, MPHOSPH9, HSPB1, ATOSA, GFPT1, ZNF638, TMBIM6, SMC4, TBC1D14, COG5, ZNF217, DST, RDX, PIP4K2A, LAMP2, SULF2, ZFP36L2, ANK3, RPS25, SLC16A6,
COIL, ZNF75A, TAX1BP1, EIF5, TCOF1, NCOA1, FOXO3, PYGB, PFDN4, TBC1D9, SLC39A9, STXBP4, BAZ2B, RRBP1, ATF6, TAOK3, NCAM2, NCOA3, POLG2, PHIP, EEIG2, HS6ST1, ZNF37A, KMT2A, GIGYF2,
HMGB1, SLC35E3, NOS1AP, ZKSCAN1, SPIRE1, TMPRSS4, MIA3, ARID4B, CEP192, CADPS2, TBX2, GRHL2, YLPM1, TJP3, PTRH2, KPNA3, SPECC1, RAD51B, MALRD1, GRB2, PRMT2, PPP1CC, TMEM43
